Compound: meteneprost
Species: Homo sapiens
Database: DSigDB
Evidence: expression signature from Connectivity Map microarrays

Down in MCF7 cells (2):
- RPL14 (ribosomal protein L14)
- RPL37A (ribosomal protein L37a)

Up in MCF7 cells (1):
TGIF2

Down in PC3 cells (4):
HIRA, SPRY1, MMP1, RCC1

Up in PC3 cells (11):
- AKAP12 (A-kinase anchoring protein 12)
- ANGPTL4 (angiopoietin like 4)
- APP (amyloid beta precursor protein)
- AQP3 (aquaporin 3 (Gill blood group))
- ARL14 (ARF like GTPase 14)
- FABP4 (fatty acid binding protein 4)
- GPRC5A (G protein-coupled receptor class C group 5 member A)
- PLA2G4A (phospholipase A2 group IVA)
- PLIN2 (perilipin 2)
- PTGES (prostaglandin E synthase)
- SMOX (spermine oxidase)
